hydrocortisone homo sapiens gpl201 gse21909 chdir
Homo sapiens, Enrichr library Drug Perturbations from GEO 2014

Study: GSE21909
Set type: genes differentially expressed after treatment with a drug or compound
Resource: http://www.ncbi.nlm.nih.gov/geo/

Up-regulated or higher (1270):
PPA1, H1-2, TGOLN2, KIFC3, GTPBP1, DDT, PRKCA, GRAP2, PRB1, CD69, FAAH, TONSL, ROM1, HBA1, LMTK1, RAB27B, LCK, PGAM2, SH3BGRL3, CTBP2, FMOD, HBD, CBFA2T2, IL1RAP, KLK13,
SPO11, KRT81, GNLY, SNN, SLC25A20, LHFPL6, TJP2, GLI1, ZEB1, KCNQ1DN, MAFB, JARID2, PBX1, CKS1B, SLC3A2, H2AC17, NIPSNAP1, NAMPT, FBXW4P1, UCP3, HSPB2, SKAP2, CBX4, MMP9, UGP2,
FOXB1, ZNF44, XRCC1, ZNF195, MIF, TLE1, CYCS, PEBP1, TFR2, SEPTIN5, HOXB3, GTF2H5, UQCRH, MAD1L1, BCL7B, LGMN, PAPSS1, HIPK2, SLC18A3, ZNF185, CD2, CPNE1, CPSF1, PKM, PRDM12,
HSD17B14, GRPR, PF4, ALPL, CYB5R3, P2RX2, DKKL1, SEMA7A, PLEKHA8P1, APOA2, ERLIN1, FAH, SERGEF, SVIL, PTBP2, STRN4, CTAG2, ABCC3, BCL2L1, MED15, MAFF, MOS, CD151, GRIA1, NT5C,
DLEU1, CEP250, DOK2, RNASE1, MAN2A2, BMP3, DHRS3, RGS10, RMC1, CRYBB2, TUBG2, NARF, CDKN1C, ZBTB32, INPP5E, CCT7, TAGLN, ALOX12, DACH1, ADCY8, DYNLL1, AMELY, MS4A4A, LARP4, SNURF,
AKAP12, KRTAP1-1, VWCE, FBLN5, VEGFC, BAX, PPAN, ST7, GPR45, FBXO7, PRDX2, ATXN7, KLRK1, MYC, ASIC4, UBTF, EIF2B2, XK, IL1R1, NAE1, GYPC, STAG3, AUH, GFRA2, HAPLN2,
EVX1, CSNK2A2, KIR2DL2, UAP1, MCM6, NOS2, LILRA6, PTK2, MAP4K2, HBE1, PRTN3, UBE2Q1, UBXN6, DUSP1, TNFRSF17, GYPB, SAA2, HMGA1, ARG2, CAPN1, PPP1R15A, CALML3, B4GALT2, ULK1, RAB11A,
XBP1, GRB14, HGFAC, FOXC1, LILRA3, KIR2DL1, POLR3G, APOBEC3G, DDX18, OFD1, NDRG1, SOCS2, PCSK6, PKN1, ARL2, GCDH, IGFBP3, THBS1, TUBB3, PRPS1, CLC, ACR, PTGS1, PBX2, ITGA3,
PDK4, GP2, PITX3, PER1, CXCR3, MLLT3, SLC2A6, HK3, LAIR2, DMTN, TNPO3, SH3GL1, MGAM, CA5A, PROZ, PLSCR2, TSTD2, ME1, ADGRG1, GNRHR, BASP1, IGFALS, SERPINB10, LRP3, POLRMT,
GLI3, TP53I11, TACR1, FTH1, RRAD, SLC7A5, KIF6, SLCO5A1, MAGEB3, SLC1A3, HMOX1, H4C11, HBZ, CD226, SLC31A2, BDNF, CNNM1, HBB, HACE1, ST6GALNAC2, NOL7, SLC22A6, LAMA2, GZMA, MYL7,
ARRB1, TNFAIP3, PTP4A1, IFT25, NXF3, HLCS, LCN2, LTB4R2, COXFA4L2, NOMO3, MEX3D, SCG5, ISCA1, SERF2, ABCC4, UBB, MYL11, VDAC3, TLE5, RIN1, RBX1, ATF6B, GLA, NTHL1, TSPYL2,
TSPAN13, VNN1, TPM1, SCAND1, ABCB11, CXCR2, PLA2G12A, IVNS1ABP, GZMB, BIN2, CCL4, CALD1, CHRFAM7A, TCOF1, ANG, NFIB, LAMP5, CNOT4, EIF4G3, SCN2A, PTPN11, PROC, GSTM3, STAU2, EHD3,
TP53BP2, FCGR3B, GUCY2F, CGA, DAB2, FOLR1, NRIP1, ACTL6B, PRKCZ, KLRB1, GP1BA, ACTN2, OR10C1, LILRB2, SNRNP70, GABARAPL2, C1QB, VNN3P, ITGB4, CFAP45, CDKN1A, NDEL1, WNT10B, PSMD2, RCC1,
ELL2, EPAS1, DAZAP1, OASL, H3C4, PIM2, MAPK8IP2, DGUOK, PTPN12, ACYP2, ASS1, VWF, PDGFA, MT1H, KCNAB2, WASF3, HYOU1, PRMT8, ATP2A3, BEST1, FXYD1, ELAC2, NFIL3, GLUL, TUBB4B,
PLAU, PATZ1, AQP9, TIMM10, SLC4A1, CLU, IFITM1, PTEN, HLA-DRB5, MPI, OPRPN, CYP1B1, PYGB, MDFI, CLIC3, GADD45A, EFNA3, B4GALT5, BAMBI, ARFRP1, H4C15, SLIT3, KHK, PTP4A3, MOGS,
MTRR, GPR137B, HOXD4, IFITM2, NRF1, CRYGB, SOD3, SELENOW, FOXN2, H2AC19, TYRO3, EMILIN1, CD1E, SCMH1, H2BC21, SURF2, DLC1, FKBP4, TNPO1, GNRH2, HSF4, H4C9, PNPLA6, CDC42BPB, C9orf78,
TLK1, CDX2, TECR, SNHG20, CTSG, COX8A, PROS1, FOXH1, POLI, FECH, LCN1, ODC1, H1-4, DDX3Y, TMED2, MLF2, NCK2, FAM168B, PNMA1, CLPP, INSR, YWHAH, PACSIN2, ALOX15, EPB41,
H2BC3, ASAP2, LY6G5C, KALRN, UPP1, IDS, BCL7A, ECE1, TMEM59L, DPEP2, PARD3, PRRG2, SSTR3, DDAH2, H2BC17, ACTB, IGLL1, FSTL3, ACSM3, PRR16, PON2, CDC14B, MYBPH, CDH11, NDC80,
BCKDHB, PCNP, IRS2, PILRB, AZIN1, CHPT1, HOMER2, TGFB3, SCN1B, ADAM17, ATP6V0E1, SLC39A8, TADA3, XAGE1B, WASL, CD163, RLBP1, PKP2, H2BC15, PALM2AKAP2, NKG7, TRIM32, PDZK1IP1, E2F1, ACVR1,
H3C8, XPNPEP1, PIGH, CDK5R1, CAPNS1, E2F3, CALM3, BRD3OS, IDI1, HDC, MAPKAPK3, MKRN1, CLSPN, REPS2, ID2, NDN, FGF12, BCL2A1, KIF2A, SAV1, DICER1, TPST2, CORO1C, SPTAN1, VCX2,
EPB42, SHCBP1L, PTGER2, NAGPA, CCT2, ADAM19, IL7R, ALOX5AP, P2RY1, TNNC2, TEX264, PIP5K1B, DDX6, MCU, PLIN2, CHRNE, ITM2A, NFKBIA, IDO1, GRIN2A, IMMT, PKP4, MBD2, MNX1, RAB31,
SRRM2, TYMS, ABCB9, SNAPC2, MRPL17, MATK, CAVIN2, MTR, EIF3CL, CTSW, H1-10, EBNA1BP2, ITIH4, H3C3, POMC, SORBS3, ARID1A, HNRNPA0, CPM, RHOB, LMNA, H3C7, FCER2, ATP1B2, ATP4B,
SAMSN1, PDK3, KRT83, PRKAB2, PRKACB, OR12D2, EXOSC5, CXCR4, NDST1, OPN3, ETS2, WNT5A, TXNRD2, EIF2AK1, ZNF706, ACAA2, FRZB, HEXIM1, IRF5, AGFG1, SIRT5, TSC22D1, SSR4, CD247, NR1H2,
MYH9, HSD11B2, ADRA2B, HPGD, C1QA, STX6, H2BC10, LPAR2, HBQ1, DAP, SULT1B1, YES1, YIF1B, ITGB3, GPR31, TCF15, CMAHP, MAPK7, EXT1, LILRB4, MRPS7, CTDP1, COX7A1, FKBP5, SEMA4A,
TPD52, MGAT5, GSTZ1, FLNC, IL18RAP, H2AC13, PTER, IGF2BP2, H3C10, GIT1, MED14, FLT3, MAP1LC3B, VSIG4, GPER1, WDR1, CCR3, PRKAR2B, BARD1, CPT1A, CLDN6, MEIS1, KLF1, FCMR, RAC2,
H2BC6, CLEC2B, SCN3B, EGF, HLTF, MAPK12, GJA8, CLEC4E, RHOH, CCND3, KLK5, H2BC9, PSD, A4GALT, ASPSCR1, FLOT2, NEDD9, H2BC12L, PRKG1, CDA, PURA, GZMK, C3orf18, ZNF175, ARHGAP6,
NOL3, GART, C3AR1, BCR, ALOX15B, CCL22, WWOX, PDCD1, PHC2, PTX3, GMPR, MPG, FLNA, HK1, MMP25, PDLIM7, EMC3, RBBP6, CSNK1A1, HBG2, PCYT1B, GPSM3, DUX1, STS, ASNS,
DNASE1L3, UBE2H, SLC16A7, NDUFA6, SEMA6C, NT5M, PIAS2, ST14, CD160, KCNQ4, F10, ZBTB48, SYT5, OXTR, TPSD1, PTPRCAP, CCDC85B, KIAA1755, H2BC5, UBE2E3, SPTBN2, HOXD3, FADS2, LHX1, SLC12A4,
PWP2, SERPINI1, PRF1, KCNK10, HSD17B3, MEST, ADORA3, GATA3, DDX11, GSTO1, ANXA3, SIRT2, ACKR2, ST3GAL4, FTSJ1, PRR4, RGS3, UBA1, ING3, FXYD2, ITGB3BP, GET1, ATXN2L, PLXNB3, IFRD1,
RPS27L, GNAQ, ARL4D, MT1X, MAP2K1, FCGR2B, DPF1, ITM2C, TPST1, BTNL3, PDGFC, MXI1, MAP3K6, THBD, PPM1G, MLH3, HRH3, HIVEP2, PKP1, INHBB, PRKCSH, THOP1, KIR2DS2, RIT1, KCNB1,
ZHX3, STC2, SATB1, IL36A, CCNE2, RAX, ISG20, ZRSR2P1, TCL1A, STK17A, MLXIPL, GNB2, DCAF7, PSTPIP2, SH3BGR, NDUFS1, ADAMTS2, H1-3, ITIH2, IFITM3, UCN, APOA1, RSU1, TUSC2, HBA2,
RPA1, CHIT1, SELENBP1, FXN, FOXC2, NOTCH4, NAPA, STXBP2, FHL1, PGRMC1, CTTN, MEA1, GOSR1, KCNMA1, DDX17, TNFRSF12A, KRR1, JUNB, AHR, NPHP1, UGCG, THPO, RABAC1, 1810043H04RIK, GNA13,
KDM6A, RFXAP, GAPT, RASGRP1, VIL1, CDK2AP1, F2R, KIR2DL5A, CLEC3B, OSGIN1, AGPAT1, ATP6V0C, TWF2, IRF7, RAB5C, PTBP1, MPHOSPH6, PIGB, RC3H2, CAMK1D, PDGFD, KLRC2, NFE2, MANF, IL18R1,
HMGN5, MAP3K11, C5AR1, TNFAIP6, NFKBIB, CCS, EPN1, TBX21, LAPTM4B, GYG1, HSPB1, S100P, AMN, STX11, BGN, ZNF205, FOXJ1, GATA2, PCGF2, BIN1, EXOSC1, PNOC, MTX2, CDC42EP4, UBE3A,
ACOT7, ATIC, SLC6A8, RAB9A, LTB4R, MRC1, SLC14A2, ARHGEF1, ZNRD2, ACSL1, TSC22D4, ZSCAN4, KCNQ3, RYBP, SNCA, GPX2, PSPH, DRC5, CAV2, GIPC1, RGS19, TOPORS, TUBB, DGCR8, NGF,
SPARC, PITPNC1, SOCS1, HLA-DPB1, LRP5, MMP19, CLEC1B, RPL8, LDB1, TGFB1I1, IRF8, MSH2, PDAP1, SETD1B, KLK14, SCML2, CAMK4, LOC100507328, CEBPD, SLC9A2, PPM1A, H2AC14, ADORA2A, TOMM40, PLTP,
SPTBN4, SIT1, MYLK, CREM, GPR20, MAPKAPK2, ZNF76, RGS16, HCLS1, ACYP1, CST7, RYR2, PITPNM1, ABLIM1, PCDHA10, PDX1, DDI2, TXNIP, RBPJL, APOL2, CTF1, MAP4K5, CABP5, RCE1, BCL11B,
KAT6A, FLJ22536, CEBPB, SRD5A2, SLAMF7, TPM2, NRDC, UQCR11, EIF5, POLA2, PIK3CA, MTMR3, CELA2B, CYP4F12, ADM, SMPD1, TNS1, DPF3, TAGLN2, PXMP2, UBE2S, FAXDC2, ARHGAP4, KCNJ2, KAT5,
FBP1, CFB, SFRP4, RGS1, TACSTD2, LLGL1, SLC11A1, CD81, FOXO3, SNAP29, IL1A, HPSE2, CXCL2, SARDH, RNF8, TCF4, GALNT4, CYP2A13, FURIN, ARG1, RAB4A, G0S2, RSPH6A, SLC38A5, UNC93B1,
WNT8B, VEGFB, DRAP1, ARRB2, GOLGA2, MAPRE2, DAG1, EHD1, JCHAIN, TAL1, MED16, PTGDS, GNG11, LRRC2, PPARG, HS6ST1, TIMP1, HMG20B, PGAP6, KCNN4, HSPG2, RPA2, GNB5, TULP1, ANPEP,
KLRF1, OSBP2, EGFL8, CDKN2B, SULT2B1, MTHFS, TCTA, CYBA, CTSA, CYB561, VNN2, ITGA10, IFT88, TAF10, FOXO4, KATNB1, PDCD10, TTC33, CSF1, TMEM187, SHMT2, CASR, RNH1, GET3, MPP1,
SLC13A2, SLC2A3, CDK16, MS4A3, SEPTIN4, CDC42EP2, B4GALT4, D130043K22RIK, FARP1, TIE1, TAX1BP3, AMPH, XCL2, RAD23A, LTBP1, PLAAT1, GCNT2, INS, PTPN18, BMP6, IKBKG, POU3F1, M6PR, AREG, GTF3C5,
ADRA1D, GAGE2A, C8B, ADRM1, HMGCS2, H2BC12, ELOA2, SMAD1, ABR, SLA, EIF1AX, PRH1, LYL1, CASP6, PKIG, SNCG, TRIOBP, GPR183, FLT1, SNPH, PLXNC1, BICRA, DBH, PICK1, MGAT3,
CELF2, PAICS, ADD3, H1-0, ITGA2B, CAMK2B, CLDN5, CYP11B2, TNFRSF13B, DNASE1L2, CCL5, ITPRID2, NUDT4, SIAH2, SLC10A3, NR4A2, DLK1, PIP4K2A, SIX1, RHCG, KAT2A, LIG3, SNHG32, BCAT1, AKR1C3,
PDE6A, ACSBG1, SLC38A1, ABCD1, LY6G6D, YWHAZ, PARVB, ZNF91, ZNF274, TRAPPC2, CDKN2D, H2BC4, LVRN, CRK, MYRF, TM7SF2, CACNA2D2, MYF5, ING2, ANGPTL4, AMBP, TFAP4, ARID3B, BTK, CYP2F1,
SELP, SPON2, H2BC7, CRHR1, BEX3, VARS1, H4C4, TOP1, MAOA, EDA, IRX5, NUCB2, POLM, EMD, NUCB1, GPR3, TBXAS1, RBFOX2, ITPK1, UBL5, KLK11, H2BC11, BAZ2A, SPIB, ATG5,
NMUR1, SERPINF1, PITX1, PSD4, RDH16, PLOD3, MAP1A, TRIM24, FOLR3, CA8, BLNK, NRGN, CCRL2, EIF5A, FABP2, BCL2, MYL6B, NDUFB7, PTK7, ZNF83, AVPR2, THEMIS2, HS3ST1, MT2A, CPA3,
KIFAP3, POU6F1, SLC7A4, NFAT5, FYN, ARFIP1, ECH1, MERTK, DEAF1, CGB7, TCAP, ITSN1, PAFAH1B3, USP29, MYL9, CD99, ARHGAP29, KLRD1, SPHAR, CBX5, APOC4, CTSZ, PAPSS2, ARF6, CHI3L1,
PAWR, TSKS, SMUG1, GCLM, CA2, STAP1, C5, GSTT1, FKBP1B, PDGFB, STK17B, MEN1, HLA-E, TLN1, LPL, STX1A, KLF9, MT1G, SKP1, FOSB, MRPL12, IRAK3, GRB10, TBCB, IGF1R,
PPBPP2, NBEA, SCP2, CYP4F3, HSD3B2, VAPA, C1QL1, CD9, RPS4Y1, TRIM28, MGAT4B, SESN1, HGD, RFC1, TCEAL9, PRDM8, EGFL7, F13A1, TMBIM1, HAND2, NAT8B, TP53TG5, ABCC1, CSN3, FGF1,
MTAP, HSPA1L, NUCKS1, CASP5, CORO1A, ACOX1, ZNF212, POU2AF1, RNF113A, SHMT1, CAPN15, ARL4A, STC1, PTS, ALPI, MAP3K8, NHERF1, C1R, GP9, ETV6
